Gene set: PIK-93
Species: Homo sapiens
Database: Enrichr library LINCS L1000 Chem Pert Consensus Sigs
Set type: genes differentially expressed after treatment with a drug or compound
Resource: https://maayanlab.cloud/sigcom-lincs/#/Download

Up-regulated or higher (242):
ABCA8, ABCC3, ACACB, ADGRG2, ADGRG6, ADIRF, AHR, AIM2, AKR1B10, AKR1C1, AKR1C2, AKR1C3, ALDH1A3, AMIGO2, ANXA1, ANXA10, AOPEP, ARID4B, ASPH, ATM, ATP8B1, BANK1, BASP1, BCKDHA, BDH2,
BLNK, BMP2, BRCA1, C7, CCL21, CCN2, CCNE2, CCNL1, CD302, CD320, CD55, CDA, CDH19, CDKN1B, CFD, CFH, CHGB, CHRDL1, CLC, CLEC2B, CNIH4, COL3A1, CPD, CPNE1, CPT1A,
CRABP1, CREB1, CRYBG1, CTSC, CTSE, CXCL12, CXCL13, CYBA, CYP3A5, CYP4B1, DCBLD2, DCLRE1C, DHRS11, DHRS2, DHRS3, DIP2A, DKK1, DPYSL2, DPYSL3, DUSP4, DUSP6, EAF2, EDEM1, EDN3, EFNA5,
EGR1, EIF5, FABP4, FABP5, FAM13A, FBN1, FBXW12, FCGBP, FCGR2A, FGFR1, FNBP4, FOSB, FOSL1, FOXF1, FOXO4, FRMD4A, FUT8, GOLGA8A, GOLT1B, GPATCH8, GPRC5A, GSDMB, GZMA, HACD3, HAUS2,
HMG20B, HOPX, HPGD, ID1, IER3, IGFBP2, IL1R1, ITGB5, ITPR3, ITPRID2, JPT1, KCNJ15, KCNN4, KDM3A, KHDC4, KLF10, KLF5, KLF7, KYNU, L1CAM, LAMA4, LAMB1, LAX1, LETMD1, LIMCH1,
LPAR1, LPAR6, LPCAT1, LYVE1, LYZ, MAL, MAPK13, MARCKS, MCL1, MCUR1, MGLL, MGP, MMD, MT2A, MUC5AC, MUC5B, MX2, MYC, MYLIP, MZB1, NDNF, NDUFB11, NINL, NLRP2, NOTCH2NLA,
NPIPB3, NRGN, OGA, PCSK1, PCSK5, PDGFD, PDGFRA, PGLS, PHLDA1, PIH1D1, PIK3C2B, PITPNC1, PLAC8, PLLP, PNMA2, POLR1B, POU2AF1, PPARG, PPIF, PRR11, PSCA, PTCH1, PTGS2, PXMP2, RAB4A,
RABAC1, RAPGEF5, RBM39, RFC2, RGS13, RPH3AL, RPL10, RUFY2, S100P, SCAND1, SELENOP, SEMA3A, SEMA3C, SEMA5A, SERINC3, SERPINE2, SGCB, SGCE, SIRT3, SLC1A1, SLC26A2, SLC35F2, SLIT2, SMAD3, SMOX,
SNX1, SNX11, SOX11, SPINK1, SPINK5, SRD5A1, SRPX, SSBP2, STX1A, STXBP2, SYT17, TBC1D8, TCIM, TEX10, TFF2, TFPI, THBD, TIMP3, TLR4, TMED3, TMSB15A, TNFRSF17, TPBG, TPD52, TSPAN13,
TSPAN5, TSPO, TTC19, TXN, TXNIP, UQCRH, VNN1, WDR45, WEE1, WWTR1, ZNF160, ZNF266, ZNF551, ZNF586, ZNF587, ZNF721, ZNF83

Down-regulated or lower (243):
ABCB6, ABCC4, ACAT2, ACP5, ACTA1, ACTG2, ADAM9, ADO, AGT, ALDH1B1, ALDOC, ANP32E, ANXA4, APOB, APOE, ARL4A, ARL6IP5, ASAH1, ASNS, ASS1, ATP6V0E2, BAG2, BHMT2, BIRC3, C3,
CALD1, CAPN1, CCN3, CCNB2, CDKN2A, CEBPB, CFB, CHI3L1, CNN1, CNN3, CNOT4, COL16A1, COXFA4L2, CPB1, CRYAB, CTSV, CX3CL1, CX3CR1, CXCL2, CYP1B1, CYP51A1, DBF4, DDAH1, DDIT4, DDX10,
DEFB1, DES, DESI2, DHCR24, DHCR7, DMD, DUSP14, DUSP3, E2F2, ELOVL5, ENC1, EPHX1, ERAP2, ESF1, FADS2, FDFT1, FDPS, FERMT2, FTH1, GABRP, GCLM, GDF15, GJA1, GLRX2, GMPR,
GPNMB, GPRC5B, GREB1, GRIA2, GYG1, HACD1, HDAC9, HERC5, HLX, HMGCR, HMGCS1, HMOX1, HP, HSD17B12, HSPA1A, HSPA4L, HSPB8, IDI1, IFI6, IFIT1, IL32, INHBA, INSIG1, ISG15, ITGB2,
ITPKB, JAG1, JUND, KANK1, KCNMB1, KLK10, KLK11, KLK3, KLK5, KLK6, KLK7, KRT14, KRT15, KRT16, KRT17, KRT23, KRT5, LBR, LCN2, LEPROTL1, LGR5, LRRC8B, LRRC8D, LRRN3, LSS,
LTF, LYRM1, MAK16, MAPK1IP1L, MAPK6, MCAM, ME2, MFAP3L, MGAT2, MICAL2, MID1, MMP10, MMP12, MMP3, MMP7, MMP9, MSMO1, MT3, MUC1, NAT1, NDRG2, NEO1, NFAT5, NFIL3, NFKBIA,
NMB, NOTCH3, NPC2, NUPR1, ODC1, OLFM4, ORM1, PAGE4, PCP4, PDE9A, PDGFC, PDLIM4, PDZK1, PEA15, PFN2, PHGDH, PI3, PID1, PIK3R1, PIR, PLS1, POSTN, PSAT1, PSTPIP2, PTN,
PTP4A3, RAB32, RAMP1, RBBP8, RBP1, RDH11, REG1A, REG3A, RELB, RHOB, RNF19B, RORA, RPS4Y1, RRAGD, RRP1B, S100A2, SCD, SCGB1D2, SCGB2A2, SELL, SERPINA1, SERPINA3, SERTAD2, SGK1, SIRPA,
SLC11A2, SLC1A3, SLC1A4, SLC25A13, SLC2A6, SLC30A1, SLC39A14, SLC3A2, SLC4A4, SLC7A1, SLC7A5, SLC9A6, SNAI2, SNX10, SORBS2, SORD, SOX9, SPON2, SPP1, SQLE, SQSTM1, STK26, TACSTD2, TCF4, TEX30,
TIAM1, TIGAR, TIMM9, TMEM158, TPSAB1, TPSB2, TPST2, TRIM29, TSPYL5, UCHL3, VDAC1, VTCN1, WFDC2, WSB2, WT1, YWHAH, ZBTB18, ZFP36L2
